Gene set: CPC013 MCF7 24H-st001903-10.0
Species: Homo sapiens
Database: Enrichr library LINCS L1000 Chem Pert
Set type: genes differentially expressed after treatment with a drug or compound
Resource: https://clue.io/

Up-regulated or higher (49):
AAK1, AASS, ACAA2, ADRA1A, ANGEL2, ANKRA2, APOE, ARHGAP28, ARHGEF10, ATP2B3, ATXN10, AVEN, BCLAF1, BNIP2, BTD, CARS2, CCNH, CHRNA4, COL4A3, CREB1, DKFZP434C153, DTNA, ERLIN1, FAH, FAM234B,
HAVCR1, IL16, INPP5B, ITSN2, KDM6A, KLHL21, KLK2, LINC00574, LMO4, MTCL2, OGFOD1, OGFRL1, OTOF, OXCT1, PIGB, PNP, PPP1R3A, RANBP3, TADA3, TBX10, XRCC4, ZNF443, ZWILCH, ZWINT

Down-regulated or lower (62):
ACTB, ACTN4, ALDH3B1, ALDOC, ANKRD12, ANKRD2, APOC4, ASGR2, ASMT, ATP2A3, B3GALT1, BABAM2, BCAR3, BLK, BRCA2, CALCRL, CAPN3, CASKIN2, CCDC15, CCL5, CD3G, CD7, CD81, CDKN1A, CES3,
CIZ1, CLN3, CNOT4, COA1, CTRL, DECR1, DHX9, DNAJA2, DUSP3, EHMT1, EP300, ERBB2, FLT1, FOLH1, FUBP1, GREM2, GTF2A2, KHDC4, LBR, LSR, MNAT1, MYL9, PGGHG, PIP4K2B, PSME2,
PTPRK, RAB27A, RALA, ST3GAL5, STAT5B, SYPL1, TM9SF3, TMEM267, TOPBP1, TXNL4B, ZNF132, ZNF586
